K562 LINIFANIB 10UM 24H
Homo sapiens, Enrichr library Sciplex Drug Perturbation Signatures 2025

Set type: genes differentially expressed after treatment with a drug or compound
Resource: https://jaspar.elixir.no/

Up-regulated or higher (499):
CDYL, ARHGAP5, MYBL2, DROSHA, TXNDC12, PACC1, ABCC1, PEAK1, IMMP2L, PLA2G12A, NSUN6, ANKIB1, ZFPM2, SF1, RPL18, PPHLN1, RPS6KA2, JAK2, ACACA, CLIP2, CDK5RAP2, SCLT1, RESF1, UBAP2, UBE2E2,
TMEM135, CCNL2, PHKA2, SPTLC2, ZNF496, DNAJC7, MAP4, CHPT1, TFRC, PHB2, BUD23, SLC25A16, HEMGN, FGGY, NOL4L, RIOK3, MAPKAPK2, CDC16, ZEB1, PRRC2B, QSER1, RHOH, ABI1, PSMB7, SORT1,
UBN1, VMP1, TIAM2, SLC8B1, HBS1L, HBE1, CEP250, DOCK9, DNAH14, FYB1, TSPAN5, CDC42BPB, CDC45, NSMCE2, NDUFA12, DPY30, INTS6L, SBNO1, PEDS1, GLB1, LMNB1, ANP32B, NDUFB9, FYCO1, ANKFY1,
SLC25A37, CELF2, ASCC1, ABL1, SP100, ZBTB20, FBXL13, RPS17, TCF7L2, HEATR1, PSMD5, RPL12, LTBP1, NCAPD3, ST3GAL2, KCNK1, EIF3I, NDC80, TANC2, CRADD, PHF14, ARB2A, ISG20L2, P2RX1, KHSRP,
DEPDC1B, TKT, MAPKAP1, RCAN1, HBA2, CFAP161, MPHOSPH10, CNTNAP2, DIS3L2, TFF1, THRB, UBAC1, BCL2L1, CRPPA, KRT10, RPS18, VPS13B, MYO18B, DNAJC1, MRS2, IGF1R, RPL37A, GABRG3, CNOT1, AHNAK,
NBAS, MKRN3, ABHD2, GRK5, SIMC1, MTPN, ZNF124, TANGO2, FBXL18, PFN1, MAP4K3, NUDT3, RERG, SET, ZEB2, UBE2M, PPM1F, GPC6, MINDY3, RANBP10, LSG1, ADH5, GDNF, PAXIP1, ATP11B,
PTPRJ, LRRC61, PNISR, HYCC1, KLHL8, RCC1, TENT2, SRPK1, HEXA, TAOK3, ATP5F1B, IQSEC1, WASF2, CD320, WEE1, CBFA2T3, RPS11, CYSTM1, PPIP5K2, TRIM44, CLSTN1, RNFT2, PITX1, TGOLN2, PICALM,
CEP83, SMG7, CALR, AMMECR1, KLHDC10, SLC25A40, USP48, ELK4, HBA1, DOCK2, LIMS1, PRKAR1B, GALNT2, AGPS, TBC1D14, HECTD1, RPL32, KAT2B, LMBR1, ABCC4, RPLP1, QTMAN, PRKAR2A, EPRS1, ABCB10,
TNFRSF8, MZT2A, ACTR3, SLC29A1, ST6GAL1, SFSWAP, BDP1, ATP6V0B, CCNY, BRWD1, TET3, ARL15, TMEM164, ASH2L, LCOR, SUGCT, COLGALT2, RPL5, TPD52L2, ANK3, PTP4A2, DST, NUFIP2, LNPK, FOXO3,
TNRC6C, MED27, GTF2F2, TUBB, HBG1, PIK3CB, TMX2, UBE2I, DMD, BSG, CAPN2, SAPCD2, ETFA, PARD3B, MARCHF6, FBXL17, FAM3C, DNAJC6, GMDS, COX6C, CDKL1, KDM1A, NOSTRIN, EXO1, LEMD3,
CHSY1, MYO3B, DNAJB6, SLC35E1, CD44, ASAH1, HOMER1, CA8, PGRMC2, HACD3, STMN1, CCDC138, GFOD1, ABHD3, TBCD, SRFBP1, ZMYND8, DIAPH1, CEP290, SCARB2, ATP1A4, SSH2, CNKSR3, BLTP3A, NPRL3,
CEP89, TOPBP1, PPARGC1B, CLYBL, MED23, FHIT, HNRNPF, STXBP5, NRIP1, MICAL2, LONRF3, SUCO, ST8SIA6, SFTPA2, MBOAT2, SERBP1, WDHD1, CNOT6, ARHGAP18, CEP162, GYPE, SCAND3, PPIB, RCOR1, NLK,
YES1, CR1L, LBR, MYO1D, VAPA, ANKRD12, HDAC8, LRFN4, TMEM63A, CCDC91, TMEM156, RAP1B, WNT5B, CAMKMT, SLC22A23, EIF4G3, PCMT1, CHD1L, PRPF40B, DYNC1H1, ARHGAP6, VCP, PTPRC, XPO4, ATAD3A,
CFLAR, UBE2H, CCNI, TNIK, PLCD1, TMCO1, NR2F2, CEP43, SF3A3, ARFGEF2, PACRGL, UBTF, SLC39A10, NME7, UQCRC2, RPS29, ORAI2, SFT2D2, AQP3, VPS72, ABHD5, RB1CC1, KIF4A, SLC20A1, MTR,
TXK, PKN2, HNRNPR, ABCA7, LUC7L, PIP4K2A, PIGL, U2SURP, CCT5, ITPR2, IGFBP4, JPT2, OARD1, PRRC2C, CTCFL, BMP2K, BIRC6, RELN, KAZN, ZCCHC8, WDR4, TSPAN14, DEPDC5, TBL1X, NVL,
RREB1, LARP4B, CAMTA1, PDE7A, TNFRSF1B, TM9SF3, GNL2, PLEC, CHCHD6, EIF3H, DNAJC10, NDUFA10, VOPP1, PRKAR2B, TBX18, PUM1, SCAF11, STRN, PIP5K1B, DNAJC9, FLNB, XKR3, CDCP1, TPR, BCR,
PDZD8, CHD1, IWS1, LUC7L3, PPP1R9B, HBZ, SKP1, KDM1B, SACK1D, RAD52, COX4I1, ZRANB3, SOS1, TSPAN13, RSU1, PRKDC, EIF4G1, NOP58, EVL, NUP160, CDKAL1, CDC123, DDB1, GALNT10, SGMS1,
IGF2R, GMPR, MANBA, PYCR2, EDARADD, VWDE, SACK1A, GSE1, USP24, CAMK2G, NCOA6, ZSCAN5A, MMP12, LMO2, HTATSF1, COP1, ATG5, CPPED1, PSMB1, CDC42BPA, STT3B, CNST, PRPF3, PMEPA1, UHMK1,
TET1, DHDDS, MYB, INTS7, GLUL, MBNL2, SQLE, MFGE8, PARP1, SUSD1, LIN28B, AGPAT3, RUNX1, MAP2K1, LRIG1, MCAM, ZNF83, RHAG, MAP2K5, ATP6V1E1, ATAD2, MACC1, DCTD, CHST11, PRKN,
PSPC1, IKZF1, SLMAP, MPZ, NUDT4, ELOVL7, NCKAP1, CRBN, VWA8, PTPN1, UBE2E1, LEPROT, TAX1BP1, ACSL4, SPC25, PRIM2, ANKRD28, CHML, USP36, AGPAT2, ULK4, FRMD3, NARS2, BTG1

Down-regulated or lower (499):
AAK1, ABCA3, ABL2, ACBD6, ACTN4, ACTR2, ADD3, ADGRE5, ADGRV1, AGPAT4, AHCYL2, AHI1, AK1, AKAP9, AKIRIN1, ALG13, ALG8, ANAPC5, ANKRD13C, ANO10, ANXA2, APOO, ARF1, ARHGAP1, ARHGAP24,
ARID1A, ARID1B, ARID4B, ARIH2, ARV1, ASCC2, ASCC3, ASF1B, ASH1L, ASPM, ASXL2, ATAD2B, ATAD5, ATG10, ATG7, ATM, ATP6V0A1, ATXN2, AVL9, BAZ2B, BBX, BHLHE40, BICRAL, BLVRB, BPTF,
BRAF, BRCA1, BST2, BTF3L4, CADM2, CALU, CAND1, CASP8AP2, CAVIN1, CBX5, CCDC150, CCDC57, CCDC88A, CCM2, CCNF, CD55, CD58, CDC27, CDC42SE2, CDC73, CDH12, CELF1, CENPK, CENPP, CEP85,
CEP85L, CFH, CHD4, CHD9, CLINT1, CLIP1, CLN6, CLOCK, CMIP, CNOT10, CNOT6L, CNPY2, COASY, COG5, COMT, CPED1, CRKL, CSNK1A1, CTDSPL2, CUX1, DCAF7, DCAKD, DDX17, DDX46, DDX56,
DEAF1, DEK, DFFA, DHX9, DIP2B, DLG1, DNM2, DNMT1, DOCK8, DPP8, DSCAM, DSTYK, DTNBP1, DYNC2I1, EDC3, EEA1, EGFL7, EIF1, EIF2AK1, EIF2AK3, EIF2B3, EIF3M, EIF4G2, ELAPOR2, ELF2,
ELOF1, ELOVL5, EMSY, ENO1, ENOSF1, ENOX2, ENSA, EPAS1, EPB41, ERBIN, ERC1, ESRRB, EVI5, EXOC4, EXPH5, EYA3, F2RL3, FAF1, FAM117A, FAM120A, FAM171A1, FAM178B, FAM193A, FAM222B, FANCC,
FANCI, FARS2, FBXO11, FBXO17, FDPS, FLNA, FNBP4, FNDC3A, FOXJ3, FRRS1, FRYL, FSCN1, FXR1, G3BP2, GABPB2, GABRE, GALK2, GALNT5, GALNTL6, GATAD2B, GBE1, GEN1, GGA2, GIPR, GLG1,
GLRX3, GNAQ, GNB1, GNGT1, GNPDA1, GOLGA4, GSPT1, GTF3C2, GTSF1, HDLBP, HELZ, HERC1, HIBADH, HLCS, HMBOX1, HMGCR, HNRNPC, HPCAL1, HSD17B11, HSP90AA1, HSP90B1, HSPD1, IGF2BP1, IGF2BP2, ILRUN,
IMMP1L, INO80, INPP4A, INSIG1, INTS6, INTS9, IPO7, IPO9, IQGAP1, IREB2, ITFG2, KANSL1, KAT6A, KCMF1, KDM2A, KDM3B, KDM4B, KDM5B, KEL, KIAA0232, KIF20B, KLHL22, KLHL27, KMT2A, KMT2C,
KPNB1, KRIT1, KTN1, KYAT3, LARP1B, LDHA, LDLR, LGALS1, LIMD1, LMNA, LOC112694756, LRCH3, LRP12, LRRC8B, LUZP1, LYN, LYPLA1, MACF1, MAML2, MAPK1, MAPRE2, MARCHF3, MARCHF7, MARK3, MBD5,
MBNL1, MCCC1, MECP2, MED13L, MEIS2, METAP1D, MFSD11, MGA, MGAT5, MIB1, MICU1, MPHOSPH9, MPV17, MRPL13, MSN, MTHFD1L, MUSK, MYO19, MZF1, NAP1L1, NAP1L4, NCOA3, NCR3LG1, NDUFAF6, NEDD4,
NEMP1, NFAT5, NFE2L2, NFIA, NIBAN1, NKTR, NNT, NOL9, NPEPPS, NQO2, NRDC, NSD3, NT5DC1, NUP214, NUP98, ODR4, OGA, OGDH, OLA1, OPHN1, ORC3, P4HA1, P4HB, PABPC1, PACS1,
PBRM1, PDE3B, PDE8A, PDLIM5, PFKFB4, PHACTR4, PHC3, PHF20, PHF21A, PHF3, PHTF2, PI4KA, PIGN, PIK3C2A, PITPNA, PKM, PLAGL1, PLCL1, PLD3, PLOD1, POTEF, POU2F1, PPA2, PPM1G, PPP1CB,
PPP1R12A, PPP2R2A, PPP6R2, PRELID2, PRKCB, PRKCI, PRPF38B, PSME4, PTPN11, PTPN12, PTPN7, PXDN, R3HDM2, RAB11FIP1, RAB2A, RAB6A, RABEP2, RABGAP1L, RAP1A, RAPGEF2, RARS1, RBFOX2, RBL1, RBL2, RBM14-RBM4,
RBM15, RBM6, RBMX, RCSD1, REEP3, RFWD3, RHBDD2, RHEB, RHOBTB3, RIC8B, RIPOR3, RNF157, RNF213, RO60, RPL28, RPL30, RPS12, RPS2, RPS23, RPS6KC1, RSBN1L, RSRC1, S100PBP, SATB2, SBF2,
SCFD2, SCN9A, SDCCAG8, SEC24A, SEMA3A, SENP7, SERP1, SIPA1L1, SLC29A2, SLC2A3, SLC30A6, SLC35E2B, SLC38A10, SLC39A11, SLC6A8, SLF1, SLF2, SMAD3, SMAP2, SMC4, SMYD3, SND1, SNRPD2, SOAT2, SON,
SORBS1, SOX6, SPATS2, SPG11, SPOP, SPTBN2, SQSTM1, SREBF2, SRRM1, SRSF4, SSBP2, ST3GAL3, STAT5B, STAU1, STON2, STRBP, STXBP4, SUCLG2, SUMF1, SUPT3H, SUPT6H, SYNJ2, TAC4, TAF12, TAF15,
TAF2, TAOK1, TASP1, TBC1D5, TBPL1, TENM1, THADA, TIMP1, TLN1, TMEM120B, TMEM181, TMEM44, TNFRSF10B, TNKS, TNPO3, TNRC18, TNRC6A, TP53BP1, TRA2A, TRAPPC12, TRAPPC8, TRAPPC9, TRIM5, TRIM56, TRIP12,
TRPC4AP, TSLIG1, TTC28, TTC3, TTI1, TTLL3, TUBA1C, TXNRD1, UBE2L3, UBE2Z, UBR1, UBR2, UBR3, UBR4, UBR5, UIMC1, UNC13D, UNK, UPF3A, UPF3B, USP32, USP9X, VCL, VHL, VIM,
VIRMA, VPS45, WAC, WDR27, WDR33, WDR59, WWOX, WWP2, XIAP, ZC3H12C, ZC3HC1, ZCCHC7, ZFAND3, ZFC3H1, ZMYM4, ZNF148, ZNF276, ZNF292, ZNF318, ZNF407, ZNF451, ZNF609, ZNF655, ZXDC
